Organism: Homo sapiens
Source: Harmonizome dataset LINCS L1000 CMAP CRISPR Knockout Consensus Signatures
Set type: gene perturbation
Association: gene-gene associations by differential expression of gene A following perturbation of gene B
Measurement: gene expression by L1000 assay

Increased expression (249):
STK10, PCNA, KLF4, MARCKS, PIP, SLC25A46, AZGP1, IFI27, KLF6, CA2, DNAJB6, CEACAM1, APOD, CXCL12, FABP7, NCK1, CALML5, TPD52, FABP4, KRT14, FNBP1, MFAP5, PTGIS, CTSK, SRSF1,
IRS2, PROM1, SCGB2A2, BEX4, PERP, OCRL, RRAGD, MX1, HNRNPAB, RNPS1, HMGCS2, LTF, DUSP1, ADGRG2, SOX11, CADM1, DPT, PRKCB, COL15A1, ALDH1A1, HSPA2, AP1S2, ADH1C, DSP, TFAP2C,
COL9A3, OPTN, CILP, LYST, CD59, HSD17B2, ME2, PDE4DIP, SOX10, F3, CLCA2, ZBTB35, CRYAB, FBN1, STAT1, EGR2, SCAMP1, GNAS, CCP110, EFHD1, GAS7, CXCL13, TCN1, ST3GAL6, PJA2,
MGLL, FOXN3, WIPF1, REEP1, ATF3, PEG3, CD52, UGT2B15, FAM30A, FXYD3, MCOLN1, ZFAND5, PSG5, ABCA5, EHHADH, GNA13, PTBP3, RPS6KA5, LYPD3, S100A10, UGT2B28, KMO, KRT23, SPRR1B, CLINT1,
PIP5K1B, HECA, FAR2, TMEM45A, IL32, CHGB, CCNG1, COMP, ADH1B, S100A14, GPRC5B, GSN, ZMAT3, CAPRIN1, ESRP1, MTA1, SLC16A1, IQGAP2, CD36, UGT2B17, FGFBP1, CHD9, HACD3, TDO2, ADM,
PPP1R15A, TRAPPC3, SLC26A3, CCL14, PURA, EXOC5, ITGA6, RAD23B, DUSP5, IL6ST, EIF5, IL13RA2, PPFIBP2, S100A7, PTHLH, MREG, ATP8B4, DYNLL1, OGA, HTR2B, CYP3A4, POU2AF1, FBLN2, CYP26B1, IFFO1,
NPM1, NCOA3, MPDZ, GNA11, VNN1, ITIH5, RUNX3, CALML3, TSPYL5, MAP7, ISG15, PCDH9, EEIG1, MAGEA12, CARHSP1, PDE4B, UBR5, EIF3F, NCOA2, MAN1A1, SOD2, CLK4, ETNK1, AMPD3, MAGEA3,
LGALS4, DUT, CRABP2, CD164, OXTR, ALDH1A3, SORBS1, NLRP2, SMPDL3A, ABR, ANGPT1, PIK3CD, TRAM1, OAT, NNT, TM9SF3, ITM2C, ITM2A, PRKAR2B, PDCD4, CELF2, GNAI1, LIG1, CHRDL1, UBE2J1,
SLC7A6, JAK1, ASS1, CHEK1, CYBA, REV3L, ANO1, EPS8L3, DDX21, LGALS3BP, TRIB3, TADA2A, DGLUCY, VPS37B, PRR4, PLP1, PXDN, NOP56, CACNA1A, SERPINF1, PELI1, RNFT1, IFIT1, EPYC, ST6GAL1,
ATF4, FHL1, IFNGR1, INSM1, ADAM10, NDN, DDX17, PLCG2, MAP3K1, AK4, PSG6, ATRX, PLIN2, FCGBP, EDEM3, FGF14, HPRT1, LY6D, SPTLC1, ETHE1, DDX3X, CITED2, CTSS, RAN

Decreased expression (250):
SRGN, LRRC17, CYP4B1, WNT5A, MATN2, NNMT, ID1, CLU, NRGN, IL7R, ODC1, PLAT, ADIRF, MBOAT7, KCNJ15, NTS, HOPX, S100A9, MSLN, LDOC1, ANOS1, VEGFA, TBL1X, CHI3L1, F13A1,
SERPINA1, SLC47A1, ADAMTS1, NKG7, CRLF1, GJA1, ALCAM, SMYD3, CFI, IL1R1, PPIC, CANT1, ENC1, TFPI, CSGALNACT1, P3H2, SLC7A11, TGFBI, TSPAN4, STC1, NR2F1, FOLR1, DNAJC15, GALNT1, LPAR1,
AQP1, NMU, BCAT2, CD320, NSDHL, VEGFC, TP53I3, RPA3, NMB, GPRC5A, PDGFD, PCCB, ZW10, CETN2, NOTCH3, DDX10, CPA3, ZNF217, TSPAN12, PIR, MIOS, RGS4, GRIA2, H1-2, PRF1,
LIMCH1, NQO1, COXFA4, GNLY, FGG, PF4, LTBP1, PTN, FZD2, SLC2A4RG, LMO2, RAI14, CACNA2D2, CD9, DUSP6, TGM2, EXT1, PPBP, GREB1, LRIG1, LAPTM4B, ALOX5AP, EFEMP1, LAMB2, SLC39A8,
ACP3, S100A8, ECI2, PLPP3, GALNT10, STT3A, MT1F, PPP2R5E, LAMA5, GPX7, DDAH1, CST7, MICAL2, MAOA, PITX3, PPP1R3C, RIT1, CDKN2C, DNAJA3, FAM171A1, ID4, COL4A5, CYB5A, LMO3, MRPL33,
FLOT1, NELL2, ARHGDIB, CTSW, SLC48A1, DCXR, CPM, RTN1, DPAGT1, SMAD6, OBSL1, CX3CR1, RHOBTB1, HHEX, TCTA, PTK2, TG, CTSH, ZNF185, SRC, AGT, DIRAS3, CAVIN2, EPHX1, AGRN,
SELENBP1, MALL, TYROBP, SOCS3, MET, SOCS2, COL5A2, CSRP1, AKAP7, GZMB, HEY1, QSOX1, P4HTM, ERLIN2, ADGRF5, BAMBI, CD93, SLC14A1, GFOD3P, DPY19L1, TM4SF1, GALC, PFKM, BGN, G6PD,
POLR2L, ABCC3, SAMSN1, PRKCI, LOXL2, CCNA2, SNX6, PLAU, TMEM14B, CDC42EP3, VTCN1, SFTPD, FSTL1, PPIB, SLPI, PPA2, CLIC1, APPBP2, RNF43, SLC25A37, PSPH, COL14A1, RNASE1, EYA2, ESR1,
SALL1, QPCT, HBB, VAMP8, CST3, AKR1C1, SERPINB9, ANPEP, IGLL1, RNASE2, APOBEC3G, ADAM9, CLEC10A, MT1E, NDNF, ELOVL5, GSTM3, PAK1, NELL1, DCTN3, PYCR1, NEFM, PEX6, BDNF, IDO1,
PBX2P1, SERPINB6, PTPRE, ZBTB18, AXL, AMIGO2, ENTREP1, FLRT3, DLX5, C1orf54, AKR1C3, ITGAE, NKX2-1, LPCAT1, PTPRK, ZNF580, TEK, NUTF2, RASGRP1, DPEP1, PELI2, AHR, TRIM16, AQP4, EPHA4

Gene list: MAPK4
mitogen-activated protein kinase 4. Mitogen-activated protein kinase 4 is a member of the mitogen-activated protein kinase family. Tyrosine kinase growth factor receptors activate mitogen-activated protein kinases which then translocate into the nucleus and phosphorylate nuclear targets. Alternative splicing results in multiple transcript variants. [provided by RefSeq, May 2014] (NCBI Entrez Gene Database, 5596)
Link: https://ncbi.nlm.nih.gov/gene/5596
